Gene set: gossypol-3740
Species: Homo sapiens
Database: Harmonizome dataset CMAP Signatures of Differentially Expressed Genes for Small Molecules
Set type: small molecule perturbation
Association: gene-small molecule associations by differential expression of gene following small molecule perturbation
Measurement: gene expression by microarray

Increased expression (99):
- ACTC1 (actin alpha cardiac muscle 1)
- ACTN3 (actinin alpha 3)
- AMIGO2 (adhesion molecule with Ig like domain 2)
- ANGPTL4 (angiopoietin like 4)
- ARC (activity regulated cytoskeleton associated protein)
- ARHGEF2 (Rho/Rac guanine nucleotide exchange factor 2)
- ARTN (artemin)
- ASNS (asparagine synthetase (glutamine-hydrolyzing))
- ATF3 (activating transcription factor 3)
- BBC3 (BCL2 binding component 3)
- BCL6 (BCL6 transcription repressor)
- BEND5 (BEN domain containing 5)
- BHLHE40 (basic helix-loop-helix family member e40)
- BHMT2 (betaine--homocysteine S-methyltransferase 2)
- CARS1 (cysteinyl-tRNA synthetase 1)
- CBS (cystathionine beta-synthase)
- CCNG2 (cyclin G2)
- CCNT2 (cyclin T2)
- CCR4 (C-C motif chemokine receptor 4)
- CHAC1 (ChaC glutathione specific gamma-glutamylcyclotransferase 1)
- CLCN4 (Cl-/H+ antiporter 4)
- CLDN11 (claudin 11)
- CLTCL1 (clathrin heavy chain like 1)
- COL7A1 (collagen type VII alpha 1 chain)
- CRTC1 (CREB regulated transcription coactivator 1)
- CXCL8 (C-X-C motif chemokine ligand 8)
- DDIT3 (DNA damage inducible transcript 3)
- DDIT4 (DNA damage inducible transcript 4)
- DESI2 (desumoylating isopeptidase 2)
- DMC1 (DNA meiotic recombinase 1)
- DST (dystonin)
- DUSP1 (dual specificity phosphatase 1)
- ECM2 (extracellular matrix protein 2)
- EGR4 (early growth response 4)
- ENO2 (enolase 2)
- EPS15L1 (epidermal growth factor receptor pathway substrate 15 like 1)
- GABARAPL1 (GABA type A receptor associated protein like 1)
- GNAQ (G protein subunit alpha q)
- HMOX1 (heme oxygenase 1)
- IL1RN (interleukin 1 receptor antagonist)
- INSIG2 (insulin induced gene 2)
- ITPR1 (inositol 1,4,5-trisphosphate receptor type 1)
- KDM7A (lysine demethylase 7A)
- KIAA0040 (KIAA0040)
- KLF4 (KLF transcription factor 4)
- KLHL18 (kelch like family member 18)
- KREMEN2 (kringle containing transmembrane protein 2)
- LOXL2 (lysyl oxidase like 2)
- LPIN1 (lipin 1)
- MAPRE3 (microtubule associated protein RP/EB family member 3)
- MARK1 (microtubule affinity regulating kinase 1)
- MMP16 (matrix metallopeptidase 16)
- MST1 (macrophage stimulating 1)
- MUC13 (mucin 13, cell surface associated)
- NCOA2 (nuclear receptor coactivator 2)
- NEAT1 (nuclear paraspeckle assembly transcript 1)
- NIBAN1 (niban apoptosis regulator 1)
- NRP1 (neuropilin 1)
- NUPR1 (nuclear protein 1, transcriptional regulator)
- OGT (O-linked N-acetylglucosamine (GlcNAc) transferase)
- ORAI2 (ORAI calcium release-activated calcium modulator 2)
- OSMR (oncostatin M receptor)
- PCK2 (phosphoenolpyruvate carboxykinase 2, mitochondrial)
- PDE4D (phosphodiesterase 4D)
- PFKFB3 (6-phosphofructo-2-kinase/fructose-2,6-biphosphatase 3)
- PFKFB4 (6-phosphofructo-2-kinase/fructose-2,6-biphosphatase 4)
- PGM5 (phosphoglucomutase 5)
- PLK4 (polo like kinase 4)
- PMAIP1 (phorbol-12-myristate-13-acetate-induced protein 1)
- POLL (DNA polymerase lambda)
- POU2F2 (POU class 2 homeobox 2)
- PPEF1 (protein phosphatase with EF-hand domain 1)
- PPP1R15A (protein phosphatase 1 regulatory subunit 15A)
- PSAT1 (phosphoserine aminotransferase 1)
- PTPN21 (protein tyrosine phosphatase non-receptor type 21)
- PTX3 (pentraxin 3)
- PVR (PVR cell adhesion molecule)
- RABEP1 (rabaptin, RAB GTPase binding effector protein 1)
- RAD52 (RAD52 DNA repair protein)
- RARG (retinoic acid receptor gamma)
- RECQL5 (RecQ like helicase 5)
- RNASE4 (ribonuclease A family member 4)
- RXRB (retinoid X receptor beta)
- SCD (stearoyl-CoA desaturase)
- SLC1A4 (solute carrier family 1 member 4)
- SLC5A3 (solute carrier family 5 member 3)
- SLC7A11 (solute carrier family 7 member 11)
- SQLE (squalene epoxidase)
- STC1 (stanniocalcin 1)
- STC2 (stanniocalcin 2)
- TET3 (tet methylcytosine dioxygenase 3)
- THBD (thrombomodulin)
- TLK1 (tousled like kinase 1)
- TMLHE (trimethyllysine hydroxylase, epsilon)
- TNFRSF10B (TNF receptor superfamily member 10b)
- TRIB3 (tribbles pseudokinase 3)
- TTC12 (tetratricopeptide repeat domain 12)
- VEGFA (vascular endothelial growth factor A)
- VLDLR (very low density lipoprotein receptor)

Decreased expression (99):
- ACSS3 (acyl-CoA synthetase short chain family member 3)
- ADAMTS1 (ADAM metallopeptidase with thrombospondin type 1 motif 1)
- ANKH (ANKH inorganic pyrophosphate transport regulator)
- ARMCX4 (armadillo repeat containing X-linked 4)
- ASIC3 (acid sensing ion channel subunit 3)
- ATAD5 (ATPase family AAA domain containing 5)
- ATP8B1 (ATPase phospholipid transporting 8B1)
- BMP4 (bone morphogenetic protein 4)
- C1QTNF1 (C1q and TNF related 1)
- C9orf40 (chromosome 9 open reading frame 40)
- CA11 (carbonic anhydrase 11 (inactive))
- CBX8 (chromobox 8)
- CD79B (CD79b molecule)
- CDH19 (cadherin 19)
- CDON (cell adhesion associated, oncogene regulated)
- CFAP45 (cilia and flagella associated protein 45)
- CHRNB2 (cholinergic receptor nicotinic beta 2 subunit)
- CISH (cytokine inducible SH2 containing protein)
- CLCA1 (chloride channel accessory 1)
- CLCN2 (chloride voltage-gated channel 2)
- CORO7 (coronin 7)
- CORT (cortistatin)
- CPED1 (cadherin like and PC-esterase domain containing 1)
- CPNE7 (copine 7)
- CYB5R2 (cytochrome b5 reductase 2)
- CYBRD1 (cytochrome b reductase 1)
- CYP39A1 (cytochrome P450 family 39 subfamily A member 1)
- DAGLA (diacylglycerol lipase alpha)
- DDN (dendrin)
- DMPK (DM1 protein kinase)
- DNAH7 (dynein axonemal heavy chain 7)
- DTX2 (deltex E3 ubiquitin ligase 2)
- EDAR (ectodysplasin A receptor)
- ENTREP1 (endosomal transmembrane epsin interactor 1)
- EPHA4 (EPH receptor A4)
- EPN3 (epsin 3)
- ERN2 (endoplasmic reticulum to nucleus signaling 2)
- EXO5 (exonuclease 5)
- FOXRED2 (FAD dependent oxidoreductase domain containing 2)
- FRMD1 (FERM domain containing 1)
- GALT (galactose-1-phosphate uridylyltransferase)
- GAN (gigaxonin)
- GBP2 (guanylate binding protein 2)
- GLB1L (galactosidase beta 1 like)
- GNA14 (G protein subunit alpha 14)
- GNG7 (G protein subunit gamma 7)
- GPT (glutamic--pyruvic transaminase)
- H2AC14 (H2A clustered histone 14)
- H4C3 (H4 clustered histone 3)
- HOXB5 (homeobox B5)
- HPN (hepsin)
- IFI44L (interferon induced protein 44 like)
- IFIT1 (interferon induced protein with tetratricopeptide repeats 1)
- KDM8 (lysine demethylase 8 (putative))
- KIAA1549L (KIAA1549 like)
- LMTK2 (lemur tail kinase 2)
- LOC202181
- MADCAM1 (mucosal vascular addressin cell adhesion molecule 1)
- MAK (male germ cell associated kinase)
- MAP2 (microtubule associated protein 2)
- MED31 (mediator complex subunit 31)
- MELTF (melanotransferrin)
- MXD3 (MAX dimerization protein 3)
- NPHP1 (nephrocystin 1)
- PAQR5 (progestin and adipoQ receptor family member 5)
- PCBP3 (poly(rC) binding protein 3)
- PCDHA9 (protocadherin alpha 9)
- PICK1 (protein interacting with PRKCA 1)
- PIN1P1 (peptidylprolyl cis/trans isomerase, NIMA-interacting 1 pseudogene 1)
- PITPNM1 (phosphatidylinositol transfer protein membrane associated 1)
- QSER1 (glutamine and serine rich 1)
- RAB3IL1 (RAB3A interacting protein like 1)
- RPL10L (ribosomal protein L10 like)
- SELL (selectin L)
- SEMA4D (semaphorin 4D)
- SIX3 (SIX homeobox 3)
- SLC14A1 (solute carrier family 14 member 1 (Kidd blood group))
- SLC3A1 (solute carrier family 3 member 1)
- SULT1B1 (sulfotransferase family 1B member 1)
- SUSD4 (sushi domain containing 4)
- TANC2 (tetratricopeptide repeat, ankyrin repeat and coiled-coil containing 2)
- TAOK1 (TAO kinase 1)
- TESPA1 (thymocyte expressed, positive selection associated 1)
- TEX15 (testis expressed 15, meiosis and synapsis associated)
- TMEM121 (transmembrane protein 121)
- TNFRSF13B (TNF receptor superfamily member 13B)
- TRAC (T cell receptor alpha constant)
- TRAPPC14 (trafficking protein particle complex subunit 14)
- TUBA4B (tubulin alpha 4b)
- URB2 (URB2 ribosome biogenesis homolog)
- VASH2 (vasohibin 2)
- VGLL3 (vestigial like family member 3)
- WDR4 (WDR4 tRNA N7-guanosine methyltransferase non-catalytic subunit)
- WFDC2 (WAP four-disulfide core domain 2)
- ZCWPW1 (zinc finger CW-type and PWWP domain containing 1)
- ZNF107 (zinc finger protein 107)
- ZNF516 (zinc finger protein 516)
- ZNF702P (zinc finger protein 702, pseudogene)
- ZNF747 (zinc finger protein 747)
